# Quetiapine

Organism: Homo sapiens
Source: Enrichr library Proteomics Drug Atlas 2023
Set type: proteins whose abundance changes after treatment with a compound
Resource: https://www.nature.com/articles/s41587-022-01539-0

Up-regulated or higher (146):
ACYP2, ADAM21, ANKRD22, AP4S1, ARHGEF10L, ARL8A, ATE1, ATP5F1E, BBS10, BCAS2, BCO2, BMPR1A, CALU, CCDC18, CD63, CEBPZOS, CEP68, CETN2, COA4, COL5A1, COPRS, COX6B1, COX7A2, CR2, CREB3L2,
CRELD1, CSNK1G3, CYB5A, CYB5D2, CYTH3, DCLRE1C, DCUN1D4, DEDD, DIABLO, DMTN, DNAJC5, DOCK10, DUSP6, ELOB, ERH, F2R, FAR2, FBRS, FBXO44, FGD1, FZD7, FZR1, GCSH, GIGYF1, GRHL1,
HFE, HGH1, HMCN1, HNRNPR, HSH2D, HTT, IER3IP1, IFI30, IL10RB, INPP5J, KATNBL1, KDM3A, KIF21B, KLHL8, KYAT1, LAMC3, LGALS1, LMO4, M6PR, MAGEA6, MDP1, MLLT6, MTHFD2L, MXRA7, MYO18B,
NEMP2, NGLY1, NUCB2, OASL, PAH, PALB2, PCLO, PEA15, PFDN5, PFKFB1, PFKFB4, PHLDA1, PHLDA2, PLEKHA7, PLEKHG1, PLEKHG5, PLOD2, PLPP3, PNKD, POLR2J, PROS1, PTPRD, PTTG1IP, RAB38, RAP1GAP,
RHOQ, RNF146, RNF185, RNF220, RPE, RPLP1, RUNX3, SCAND1, SCNN1A, SEC61A1, SEMA4D, SERF2, SERINC5, SF3B5, SIX5, SLC25A23, SLC37A4, SLC66A2, SMIM12, SON, SPOPL, TATDN2, TFAP2C, TIMM10B, TM2D3,
TMEM135, TMEM59, TMOD2, TP53, TRO, TSPAN3, TSTD1, UBQLN2, UPF3A, UQCR10, WSB1, ZNF142, ZNF319, ZNF35, ZNF354B, ZNF460, ZNF567, ZNF706, ZNF729, ZNF827, ZSCAN31

Down-regulated or lower (145):
ABHD17C ABHD3 ALKBH5 AP3M2 ASB7 ASTE1 ATP5IF1 ATP6V1E2 ATXN7L3B AZGP1 BCL3 BCOR BRD10 C2CD4C CCDC102A CCS CFAP57 CGRRF1 CLCN5 COL17A1 COMMD2 CTSV CYP24A1 DEPDC7 DOP1A
DUOX1 EIF5A2 ELK4 ELMO1 ERN1 ESAM ETNK2 FAM199X FAM241B FBXL15 FGF19 FLII FSIP2 GAS2L1 GEM GJC1 GPSM2 GREB1 HEXD HIPK1 HKDC1 HMGB3 HTD2 IFIT3 IGFN1
INHBA KIFC3 LYRM4 LYST MAGEA2 MAP3K11 MCRIP1 MED12L MED18 MED8 MERTK MIER3 MRPS18C MRPS23 NADK NDUFA8 NEB NEBL NF1 NLGN2 NMU NOS3 NPNT PCBD1 PCBD2
PDRG1 PET100 PIP PITX1 PLAUR PLEKHA8 PLEKHH2 POLR3K PPP2R2B PREX1 PRX RALA RER1 RNF126 RNF8 RPAIN RPL26 RPL36A SBSN SET SGSH SH3RF2 SH3YL1 SLC16A3 SLC2A4RG
SLC39A3 SLC43A3 SMARCD3 SNRPC SOX7 SPATA2 SPATA31D1 SPPL2A SPSB3 SPTBN5 ST3GAL4 ST6GAL1 STARD3NL TEAD2 TIFA TLE2 TMBIM6 TMCO6 TMEM179B TMEM184C TNFAIP1 TNNC2 TOR2A TPM4 TREX1
TSPAN15 TTC9C UBE2M UBE2W UFC1 USH2A USP27X UVRAG VAMP8 WNK2 XBP1 ZBTB12 ZBTB6 ZDHHC3 ZG16B ZNF219 ZNF274 ZNF417 ZNF561 ZNF721
